# Metabolome Pcb 126 Glyphosate GSE109565 1

Organism: Homo sapiens
Source: Enrichr library RNAseq Automatic GEO Signatures Human
Set type: genes differentially expressed between conditions of a GEO RNA-seq study

Up-regulated or higher (250):
MORC4 TRAF3IP3 ASB3 NGF KPNA5 TTN PPIL1 GDNF WTIP SPARC RP11-226E21.4 STK3 A1BG C9orf40 RP11-484L7.2 MX2 EPYC PCDHGA8 FRY COL28A1 STK31 ANKRD20A5P CHST6 PPP2R2C ZNF85
FGF13 EID3 NEDD4 ECHDC2 TVP23C ABCA8 KIN GNRHR2 MRPS17 PSG5 EFCAB3 XAF1 HS3ST1 SULT1B1 CA5BP1 GALR1 SNX24 MARCO UGT1A4 TM4SF19 FAM228B ADGRD2 AKR1B15 SLC27A5 AKR7A3
SLC15A1 IFNE AC026348.1 CCDC8 ZNF765 SLC30A8 CYSLTR1 GADL1 ARHGAP30 CFAP54 CCDC144NL RSPH1 ETFBKMT NDUFC2-KCTD14 MT-ND5 MCF2L2 GRAMD4P3 ATP8B2 RALGAPA1P1 NIPSNAP3A MT-ND4 PLK3 DNAJC28 ZNF625-ZNF20 LPO
SERPINC1 RP1-34B20.21 ZNF471 FO538757.1 DENND2A BLOC1S6 GPR22 RP11-974F13.5 SLC28A2 STK33 PROSER3 DPH6 ZNF100 PSG11 RP11-437B10.1 LMTK1 RP11-241F15.3 RP11-551L14.4 ABHD12B EMILIN2 UCN BCAS1 MTND2P28 RDH16 ABCC9
GRIA4 FSIP2 CAPS2 AHSG ENDOG NOL11 DDX50P1 CCT8P1 RP11-455G16.1 OGG1 HERC3 GPR135 HTN3 MIPOL1 PRELP NOPCHAP1 CAPS ADCY2 PATE2 TOB2P1 TRPM3 CLN5 RP11-536C10.3 GSTO2 KCNT2
TMEM45B FRA10AC1 MT-CO3 CRYZL1 RP11-295P9.13 TMEM182 AMER2 FAM110B PSG7 PSG4 POFUT3 MT-CYB EYS MYOM3 RP11-468E2.1 ZC3H11D PGBD2 AFG3L1P ADAMTSL3 CHRM2 DCAF4 C15orf40 CTD-2206N4.4 RP11-1070B7.2 SLX1B
CYP4F30P POTEI LY6G5B CD200R1L CFAP97D1 IBA57 UNC5CL ST7 POU5F1B CACNA1A RP11-1223D19.1 ORC4 CFAP92 AC008072.1 NUDT7 MTCO1P12 LRRC4 PTPRB CRADD GUSBP2 LILRB1 AC016549.1 ANKRD20A1 UNC80 OLA1P3
SULT1A4 CCNO PRDM16 RP5-864K19.6 CNGB1 SP6 CILP TFR2 SLC14A2 PLCXD2 PRSS2 PDLIM3 PSG6 PAMR1 CTD-3214H19.4 MT-ND1 LPAR2 PALMD H2AC15 SEM1 POU5F2 PKLR CRIP3 COL4A4 RP11-693N9.2
SMG1P2 SIGLEC15 DGCR8 TIGD1 CCDC40 COL11A1 VENTXP3 E2F2 RP11-124L9.1 TBC1D8B RHNO1 CYB5R4 CACNB2 KCNE4 SLC22A7 TMEM45A PDE6A AL023806.1 STK11IP FAM241A REEP2 SERF1B RAD51B ZNF345 MAP3K7CL
NEGR1 TRHDE CSF2RA LRRN3 RP11-192H23.4 BBS4 SLITRK5 UBE3D MT-ND2 SLC28A1 SLC52A3 TRIM62 ADAM32 RP5-1063M23.3 ENPP7P8 MAB21L3 LOC102724594 CLDN4 PTGIS CCDC83 MT-CO2 SMPDL3B RP4-756H11.5 NUP133 CCDC169

Down-regulated or lower (250):
AARS1, ABHD15, AC008522.1, AC241585.1, AFG2A, AGO1, AGTPBP1, AKR1C1, AKR1C2, AL031664.1, ALDH3A1, ANAPC7, ANKRD30BL, ANKRD42, APC2, ARHGAP18, ARHGAP6, ARHGEF35, ARL4C, ATAT1, ATG10, ATP7A, AURKB, AXIN1, B3GALT1,
BAX, BCKDHA, BORCS7-ASMT, BRMS1L, BRSK2, C17orf107, C1orf216, C22orf46P, CARD9, CASC3, CCDC102B, CCDC25, CCDC28A, CEP20, CHMP3, CHST4, CLCN4, CLPTM1L, COMMD3-BMI1, COQ2, CTC-360G5.8, CTD-3092A11.1, CXorf38, CYB5D1, CYGB,
CYP1B1, DAP, DCAF17, DHRS4, DNAJB6, DNAJC6, DNER, DPP3P2, DYNC2I2, EEF2KMT, EHMT2, EIF5B, EML5, FASTK, FBRS, FBXL16, FBXO2, FBXW4, FCGR1BP, FOXD2, FTOP1, G6PD, GATAD2A, GET3, GIT1,
GMIP, GMPPB, GNA11, GPX3, GSS, HIPK2, HS1BP3, HSD11B1L, IGFLR1, IL17RA, IMP4, INKA2, ITM2C, JADE3, JMJD8, KANSL3, KCNJ16, KCTD5, KIAA1549L, KIF1C, KLC2, KLHDC7A, KLHL12, LINC03124, LIPC,
LOC102724560, LRRC75B, LRRFIP1, LZTR1, MAP2K1, MAP3K8, MAPK11, MARK4, MCCC1, MED1, MED22, MED29, MED31, MKNK1, MLLT1, MLLT6, MRPL30, MSL3B, MTF1, MTFR1L, MTR, NAA11, NACC2, NAF1, NECTIN4,
NFE2L2, NHERF1, NKAPD1, NME1, NOL8, NPHP3-ACAD11, NRAP, NUP62, OGFR, OSBPL11, OSBPL6, PCDH10, PCDHGA10, PCED1A, PDE4A, PEMT, PFKFB3, PGD, PIR, PKNOX2, PLAA, PNPLA6, POLRMTP1, PPM1H, PROB1,
PRPSAP2, PRR12, PRR19, PRRT2, PSMG1, PWP2, PYURF, RAB26, RAB43P1, RASSF3, RFESD, RGPD2, RGS9BP, RHEBP1, RHOU, RLF, RND3, RNF39, RP11-468E2.2, RP11-697E23.1, RP11-73M18.2, RP5-1022E24.6, RPS10-NUDT3, RSPH3, RWDD2A,
RXRA, SAMHD1, SCRN2, SCYL1, SENP3-EIF4A1, SF3A3, SH3KBP1, SIRT4, SLC25A28, SLC25A51, SLC38A12, SLC44A3, SLC45A3, SLC47A2, SLC6A6, SLMAP, SLX1A, SMIM11, SMIM13, SMS, SNX18P26, SOBP, SPP1, STAT5B, STRADB,
SULT1A3, SYNJ2BP-COX16, TACC1, TAF4, TAOK2, TAX1BP3, TCF3, TESK1, THAP12, THAP3, THRAP3, TLCD4-RWDD3, TMEM191A, TMEM41A, TMTC2, TMX2, TNS1, TRIM16L, TRPS1, TSC22D3, TSPAN2, TSTD3P, TTLL6, UBA5, UBALD1,
UBL7, UBOX5, UROS, USP10, USP2, UTP14C, VCF1, WASH3P, WASHC2A, WDR4, WDR45B, YAE1, YTHDF1, YWHAG, ZBTB32, ZC3H3, ZFP41, ZNF316, ZNF488, ZNF597, ZNF746, ZNF772, ZNF830, ZSCAN2, ZSCAN22

Study: GSE109565
